# LJP005 HA1E 24H-radicicol-3.33

Organism: Homo sapiens
Source: Enrichr library LINCS L1000 Chem Pert
Set type: genes differentially expressed after treatment with a drug or compound
Resource: https://clue.io/

Up-regulated or higher (87):
- ABCB6 (ATP binding cassette subfamily B member 6 (LAN blood group))
- ABHD4 (abhydrolase domain containing 4, N-acyl phospholipase B)
- ACSL1 (acyl-CoA synthetase long chain family member 1)
- ADI1 (acireductone dioxygenase 1)
- AKR1C1 (aldo-keto reductase family 1 member C1)
- AKR1C2 (aldo-keto reductase family 1 member C2)
- AKR1C3 (aldo-keto reductase family 1 member C3)
- AURKA (aurora kinase A)
- BAG3 (BAG cochaperone 3)
- BRD8 (bromodomain containing 8)
- C4BPA (complement component 4 binding protein alpha)
- CASP7 (caspase 7)
- CCDC28A (coiled-coil domain containing 28A)
- CD163 (CD163 molecule)
- CD55 (CD55 molecule (Cromer blood group))
- CDKN1A (cyclin dependent kinase inhibitor 1A)
- CES1 (carboxylesterase 1)
- CGA (glycoprotein hormones, alpha polypeptide)
- CKS2 (CDC28 protein kinase regulatory subunit 2)
- CLU (clusterin)
- COL2A1 (collagen type II alpha 1 chain)
- CPD (carboxypeptidase D)
- DDIT3 (DNA damage inducible transcript 3)
- DDIT4 (DNA damage inducible transcript 4)
- DNAJA1 (DnaJ heat shock protein family (Hsp40) member A1)
- DNAJB1 (DnaJ heat shock protein family (Hsp40) member B1)
- FABP4 (fatty acid binding protein 4)
- FAM117A (family with sequence similarity 117 member A)
- FAM13B (family with sequence similarity 13 member B)
- FGFR2 (fibroblast growth factor receptor 2)
- FGG (fibrinogen gamma chain)
- FTH1 (ferritin heavy chain 1)
- GABARAPL1 (GABA type A receptor associated protein like 1)
- GFPT1 (glutamine--fructose-6-phosphate transaminase 1)
- GLUL (glutamate-ammonia ligase)
- GOLGB1 (golgin B1)
- GPC1 (glypican 1)
- GPM6B (glycoprotein M6B)
- HECA (HECA ribonucleoprotein granule regulator)
- HERC5 (HECT and RLD domain containing E3 ubiquitin protein ligase 5)
- HMOX1 (heme oxygenase 1)
- HSP90AB1 (heat shock protein 90 alpha family class B member 1)
- HSPA1A (heat shock protein family A (Hsp70) member 1A)
- HSPA4L (heat shock protein family A (Hsp70) member 4 like)
- HSPA8 (heat shock protein family A (Hsp70) member 8)
- HSPD1 (heat shock protein family D (Hsp60) member 1)
- HSPH1 (heat shock protein family H (Hsp110) member 1)
- IL1R2 (interleukin 1 receptor type 2)
- JADE2 (jade family PHD finger 2)
- LAMP3 (lysosome associated membrane protein 3)
- MAOA (monoamine oxidase A)
- NQO1 (NAD(P)H quinone dehydrogenase 1)
- OSER1 (oxidative stress responsive serine rich 1)
- PDCD4 (programmed cell death 4)
- PIK3R3 (phosphoinositide-3-kinase regulatory subunit 3)
- PIR (pirin)
- PLAAT3 (phospholipase A and acyltransferase 3)
- PLIN1 (perilipin 1)
- PPL (periplakin)
- PRKD2 (protein kinase D2)
- RAB5IF (RAB5 interacting factor)
- RAPGEF2 (Rap guanine nucleotide exchange factor 2)
- RBM47 (RNA binding motif protein 47)
- RBP4 (retinol binding protein 4)
- SAT1 (spermidine/spermine N1-acetyltransferase 1)
- SELENOP (selenoprotein P)
- SFTPA2 (surfactant protein A2)
- SFTPB (surfactant protein B)
- SFTPC (surfactant protein C)
- SFTPD (surfactant protein D)
- SLC1A1 (solute carrier family 1 member 1)
- SLC2A3 (solute carrier family 2 member 3)
- SLC7A11 (solute carrier family 7 member 11)
- SPP1 (secreted phosphoprotein 1)
- SPR (sepiapterin reductase)
- SQSTM1 (sequestosome 1)
- SULT1A1 (sulfotransferase family 1A member 1)
- TACC2 (transforming acidic coiled-coil containing protein 2)
- TBC1D15 (TBC1 domain family member 15)
- TOB1 (transducer of ERBB2, 1)
- TSPAN13 (tetraspanin 13)
- TTC39A (tetratricopeptide repeat domain 39A)
- TXNRD1 (thioredoxin reductase 1)
- VWF (von Willebrand factor)
- WDR48 (WD repeat domain 48)
- WFS1 (wolframin ER transmembrane glycoprotein)
- YKT6 (YKT6 vesicular SNARE protein)

Down-regulated or lower (132):
- SNAI2 (snail family transcriptional repressor 2)
- ALCAM (activated leukocyte cell adhesion molecule)
- KRT81 (keratin 81)
- SERPINE1 (serpin family E member 1)
- IL32 (interleukin 32)
- MARCKS (myristoylated alanine rich protein kinase C substrate)
- TMEM123 (transmembrane protein 123)
- MFAP5 (microfibril associated protein 5)
- KLF6 (KLF transcription factor 6)
- DLX2 (distal-less homeobox 2)
- HNMT (histamine N-methyltransferase)
- ALDH1B1 (aldehyde dehydrogenase 1 family member B1)
- TSPAN7 (tetraspanin 7)
- MRPL24 (mitochondrial ribosomal protein L24)
- TGFBI (transforming growth factor beta induced)
- PXMP2 (peroxisomal membrane protein 2)
- FABP7 (fatty acid binding protein 7)
- GATM (glycine amidinotransferase)
- UMOD (uromodulin)
- PAM (peptidylglycine alpha-amidating monooxygenase)
- EGFR (epidermal growth factor receptor)
- RFTN1 (raftlin, lipid raft linker 1)
- POLD4 (DNA polymerase delta 4, accessory subunit)
- ELK3 (ETS transcription factor ELK3)
- MMP7 (matrix metallopeptidase 7)
- VCAN (versican)
- PNMA2 (PNMA family member 2)
- HES1 (hes family bHLH transcription factor 1)
- JUN (Jun proto-oncogene, AP-1 transcription factor subunit)
- INSIG1 (insulin induced gene 1)
- CCDC92 (coiled-coil domain containing 92)
- PLN (phospholamban)
- EPHB2 (EPH receptor B2)
- PALLD (palladin, cytoskeletal associated protein)
- AMIGO2 (adhesion molecule with Ig like domain 2)
- ADAM12 (ADAM metallopeptidase domain 12)
- PDZK1IP1 (PDZK1 interacting protein 1)
- REG1A (regenerating family member 1 alpha)
- ADGRG1 (adhesion G protein-coupled receptor G1)
- COL5A1 (collagen type V alpha 1 chain)
- RNF167 (ring finger protein 167)
- PDLIM3 (PDZ and LIM domain 3)
- SERPINE2 (serpin family E member 2)
- THBS1 (thrombospondin 1)
- IGFBP5 (insulin like growth factor binding protein 5)
- CD24 (CD24 molecule)
- ID4 (inhibitor of DNA binding 4)
- CXCL12 (C-X-C motif chemokine ligand 12)
- FRZB (frizzled related protein)
- FBN1 (fibrillin 1)
- SPOCK1 (SPARC (osteonectin), cwcv and kazal like domains proteoglycan 1)
- SFRP4 (secreted frizzled related protein 4)
- GLS (glutaminase)
- RUNX1 (RUNX family transcription factor 1)
- VEGFA (vascular endothelial growth factor A)
- NEDD4 (NEDD4 E3 ubiquitin protein ligase)
- PDGFD (platelet derived growth factor D)
- DACT1 (dishevelled binding antagonist of beta catenin 1)
- GNAS (GNAS complex locus)
- GBP1 (guanylate binding protein 1)
- RRS1 (regulator of ribosome synthesis 1)
- TGFB1I1 (transforming growth factor beta 1 induced transcript 1)
- NRP1 (neuropilin 1)
- RUBCNL (rubicon like autophagy enhancer)
- CFLAR (CASP8 and FADD like apoptosis regulator)
- TPM1 (tropomyosin 1)
- TAX1BP3 (Tax1 binding protein 3)
- PHLDA1 (pleckstrin homology like domain family A member 1)
- DPYSL3 (dihydropyrimidinase like 3)
- NAT8 (N-acetyltransferase 8 (putative))
- EDN1 (endothelin 1)
- SFRP1 (secreted frizzled related protein 1)
- CALD1 (caldesmon 1)
- CDH2 (cadherin 2)
- ENC1 (ectodermal-neural cortex 1)
- FAP (fibroblast activation protein alpha)
- FOSL1 (FOS like 1, AP-1 transcription factor subunit)
- PMEPA1 (prostate transmembrane protein, androgen induced 1)
- BHLHE40 (basic helix-loop-helix family member e40)
- IGFBP3 (insulin like growth factor binding protein 3)
- SEMA3C (semaphorin 3C)
- GREM1 (gremlin 1, DAN family BMP antagonist)
- GEM (GTP binding protein overexpressed in skeletal muscle)
- SOX9 (SRY-box transcription factor 9)
- SH3BGRL (SH3 domain binding glutamate rich protein like)
- COMP (cartilage oligomeric matrix protein)
- NFKBIA (NFKB inhibitor alpha)
- TNFAIP3 (TNF alpha induced protein 3)
- PLAT (plasminogen activator, tissue type)
- CNN3 (calponin 3)
- TNC (tenascin C)
- GRIA2 (glutamate ionotropic receptor AMPA type subunit 2)
- INHBA (inhibin subunit beta A)
- PDGFRA (platelet derived growth factor receptor alpha)
- PTGER2 (prostaglandin E receptor 2)
- CCL2 (C-C motif chemokine ligand 2)
- LMCD1 (LIM and cysteine rich domains 1)
- PLEKHJ1 (pleckstrin homology domain containing J1)
- ANXA4 (annexin A4)
- ID3 (inhibitor of DNA binding 3)
- FABP1 (fatty acid binding protein 1)
- FXYD2 (FXYD domain containing ion transport regulator 2)
- ALDH1A3 (aldehyde dehydrogenase 1 family member A3)
- PLAU (plasminogen activator, urokinase)
- IER3 (immediate early response 3)
- LRRC17 (leucine rich repeat containing 17)
- DKK3 (dickkopf Wnt signaling pathway inhibitor 3)
- PDLIM2 (PDZ and LIM domain 2)
- DPEP1 (dipeptidase 1)
- BIRC2 (baculoviral IAP repeat containing 2)
- BGN (biglycan)
- CXCL14 (C-X-C motif chemokine ligand 14)
- BPHL (biphenyl hydrolase like)
- AGA (aspartylglucosaminidase)
- F3 (coagulation factor III, tissue factor)
- SDC1 (syndecan 1)
- LOX (lysyl oxidase)
- LOXL1 (lysyl oxidase like 1)
- MYC (MYC proto-oncogene, bHLH transcription factor)
- THY1 (Thy-1 cell surface antigen)
- JAG1 (jagged canonical Notch ligand 1)
- AOC1 (amine oxidase copper containing 1)
- NREP (neuronal regeneration related protein)
- MEIS2 (Meis homeobox 2)
- OLFM4 (olfactomedin 4)
- MYBL1 (MYB proto-oncogene like 1)
- CAPG (capping actin protein, gelsolin like)
- MOK (MOK protein kinase)
- LIF (LIF interleukin 6 family cytokine)
- CYTH1 (cytohesin 1)
- EGR1 (early growth response 1)
- IKBKE (inhibitor of nuclear factor kappa B kinase subunit epsilon)
